Organism: Homo sapiens
Source: Enrichr library LINCS L1000 Chem Pert
Set type: genes differentially expressed after treatment with a drug or compound
Resource: https://clue.io/

Up-regulated or higher (81):
- ADCY2 (adenylate cyclase 2)
- ADH5 (alcohol dehydrogenase 5 (class III), chi polypeptide)
- ALDH18A1 (aldehyde dehydrogenase 18 family member A1)
- ALDOB (aldolase, fructose-bisphosphate B)
- AMZ2 (archaelysin family metallopeptidase 2)
- ANKRA2 (ankyrin repeat family A member 2)
- ANKRD12 (ankyrin repeat domain 12)
- ANXA11 (annexin A11)
- AP1M2 (adaptor related protein complex 1 subunit mu 2)
- AP2S1 (adaptor related protein complex 2 subunit sigma 1)
- APOE (apolipoprotein E)
- APOOL (apolipoprotein O like)
- ASRGL1 (asparaginase and isoaspartyl peptidase 1)
- ATG9A (autophagy related 9A)
- ATP9B (ATPase phospholipid transporting 9B)
- AURKA (aurora kinase A)
- BCKDK (branched chain keto acid dehydrogenase kinase)
- BCL10 (BCL10 immune signaling adaptor)
- BSPRY (B-box and SPRY domain containing)
- C11ORF48
- CASKIN2 (CASK interacting protein 2)
- CCDC25 (coiled-coil domain containing 25)
- CCHCR1 (coiled-coil alpha-helical rod protein 1)
- CCND3 (cyclin D3)
- CD81 (CD81 molecule)
- CDC40 (cell division cycle 40)
- CDC45 (cell division cycle 45)
- CDHR1 (cadherin related family member 1)
- CLEC16A (C-type lectin domain containing 16A)
- CLN3 (CLN3 lysosomal/endosomal transmembrane protein, battenin)
- COL1A1 (collagen type I alpha 1 chain)
- CREB3L1 (cAMP responsive element binding protein 3 like 1)
- CRKL (CRK like proto-oncogene, adaptor protein)
- CRLF2 (cytokine receptor like factor 2)
- CROCC (ciliary rootlet coiled-coil, rootletin)
- DAP (death associated protein)
- DDX18 (DEAD-box helicase 18)
- DDX28 (DEAD-box helicase 28)
- DNAI2 (dynein axonemal intermediate chain 2)
- EDA2R (ectodysplasin A2 receptor)
- EP300 (EP300 lysine acetyltransferase)
- EPOR (erythropoietin receptor)
- ERLIN1 (ER lipid raft associated 1)
- HADHA (hydroxyacyl-CoA dehydrogenase trifunctional multienzyme complex subunit alpha)
- HEBP1 (heme binding protein 1)
- HES1 (hes family bHLH transcription factor 1)
- HLF (HLF transcription factor, PAR bZIP family member)
- HLTF (helicase like transcription factor)
- HSPH1 (heat shock protein family H (Hsp110) member 1)
- IGHM (immunoglobulin heavy constant mu)
- KIF5C (kinesin family member 5C)
- LAP3 (leucine aminopeptidase 3)
- LST1 (leukocyte specific transcript 1)
- LYRM1 (LYR motif containing 1)
- MELK (maternal embryonic leucine zipper kinase)
- MNAT1 (MNAT1 component of CDK activating kinase)
- NR0B1 (nuclear receptor subfamily 0 group B member 1)
- NR0B2 (nuclear receptor subfamily 0 group B member 2)
- NREP (neuronal regeneration related protein)
- NSUN6 (NOP2/Sun RNA methyltransferase 6)
- PHKB (phosphorylase kinase regulatory subunit beta)
- PKLR (pyruvate kinase L/R)
- PLSCR2 (phospholipid scramblase 2)
- PLXDC1 (plexin domain containing 1)
- PLXNA1 (plexin A1)
- POLD4 (DNA polymerase delta 4, accessory subunit)
- PRB1 (proline rich protein BstNI subfamily 1)
- PTK2B (protein tyrosine kinase 2 beta)
- RARB (retinoic acid receptor beta)
- REX1BD (required for excision 1-B domain containing)
- RFPL2 (ret finger protein like 2)
- RFX1 (regulatory factor X1)
- RGS5 (regulator of G protein signaling 5)
- RPL18 (ribosomal protein L18)
- SIKE1 (suppressor of IKBKE 1)
- SLC27A3 (solute carrier family 27 member 3)
- SMC1A (structural maintenance of chromosomes 1A)
- TMEM97 (transmembrane protein 97)
- UBE2C (ubiquitin conjugating enzyme E2 C)
- UBQLN2 (ubiquilin 2)
- VIPAS39 (VPS33B interacting protein, apical-basolateral polarity regulator, spe-39 homolog)

Down-regulated or lower (34):
NRIP3, PRPF18, EID1, CD164, CAPNS1, CNOT7, APMAP, ASMT, SPAG7, RAB3GAP2, CCDC30, FBXO11, CTSE, CAPRIN1, GFPT1, CROCCP3, KRT31, ATF1, KCNB2, EGFR, HTR3A, EHMT1, LSR, ALDH7A1, ATF2,
CTTN, CCL5, KIAA0509, OXCT1, ANGEL2, HNRNPH3, RADX, CHIC2, EPHA4

Gene list: CPC011 PC3 6H-diphenylcyclopropenone-10.0
